FOXP1 Up-Regulated Genes In Striatum Of WT Mice GSE104990
Mus musculus, Enrichr library HDSigDB Mouse 2021

Study: GSE104990
Set type: gene signatures collected for Huntington's disease research
Resource: https://www.hdinhd.org/

Genes (10):
- Phox2a (paired-like homeobox 2a)
- Col23a1 (collagen, type XXIII, alpha 1)
- Frmpd1 (FERM and PDZ domain containing 1)
- Arhgap17 (Rho GTPase activating protein 17)
- Foxp2 (forkhead box P2)
- Twist1 (twist basic helix-loop-helix transcription factor 1)
- Wnt11 (WNT family member 11)
- Actn3 (actinin alpha 3)
- Hoxc6 (homeobox C6)
- Pax7 (paired box 7)
